# K562 TANESPIMYCIN 100NM 24H

Organism: Homo sapiens
Source: Enrichr library Sciplex Drug Perturbation Signatures 2025
Set type: genes differentially expressed after treatment with a drug or compound
Resource: https://jaspar.elixir.no/

Up-regulated or higher (496):
ABCA3, ABCC1, ABHD3, ABL1, ABO, ACBD6, ACYP2, ADAMTS6, ADNP, AFF1, AFF4, AFG1L, AGFG1, AGO4, AGPAT5, AHCYL2, AHNAK, ANAPC16, ANKRD13C, ANKRD17, ANKRD27, ANKS1A, ANO10, AP1G1, ARAP3,
ARFGEF2, ARHGEF11, ARID1B, ARL6IP1, ARMC8, ARMH3, ASAH1, ASAP1, ASH2L, ATF7IP2, ATG5, ATM, ATP2B4, ATRX, ATXN2, BCAS3, BCL6, BDP1, BID, BLTP1, BLVRB, BMAL2, BPTF, BRAF, BRWD1,
BRWD3, BSDC1, BST2, BTNL9, C2CD5, CA8, CACYBP, CADM2, CAMK2G, CAMKMT, CBR4, CCAR1, CCT5, CD58, CD84, CDC123, CDC25C, CDC42BPA, CDH12, CEP162, CEP192, CFLAR, CHD8, CHD9, CLCN3,
CLEC16A, CMC4, CNOT2, CNOT6, COG4, COG7, COP1, COX4I1, CPED1, CRLF3, CRPPA, CRTC3, CSTPP1, CTCFL, CTNNB1, CTPS2, CUL5, CUX1, CYBRD1, CYRIB, DARS1, DCAF17, DCAF6, DCAF7, DCAKD,
DDX17, DECR1, DENND1B, DENND4A, DHX36, DLG1, DMGDH, DNAJB1, DNAJB6, DSCAM, EDEM3, EEF2K, EHMT1, EIF2AK3, EIF3H, ELP4, ENSA, EPB41, EPC1, EPS15, EPS15L1, ERMAP, ERV3-1, ESF1, EVI5,
EXOC5, FAM120B, FAM133B, FAM13A, FAM184A, FBXL20, FBXO38, FBXO9, FCHSD2, FDPS, FGD6, FLOT2, FNBP4, FOXJ3, FRMD4A, FTO, GALNT5, GALNT6, GAPVD1, GBE1, GDPD1, GLB1, GLE1, GLG1, GLYR1,
GMPR, GOLGA1, GOLGA2, GOLGA4, GPHRA, GSE1, GYPE, H2AC6, H2AZ2, HBA2, HBG1, HCFC1, HDAC8, HDGF, HECTD4, HERC1, HIC2, HIP1, HLTF, HMGB1, HMGN1, HPRT1, HSP90AA1, HSP90AB1, HSPA1A,
HSPA4L, HSPD1, ICAM2, IGF2R, IL17RA, IMMP2L, INVS, IREB2, ITFG1, ITGA2B, JUP, KANSL1, KANSL3, KAT2B, KATNIP, KDELR1, KDM1A, KDM2A, KDM6A, KEL, KHSRP, KIAA0319L, KIAA0513, KLHL13, KLHL20,
KLHL24, KMT2A, KYNU, LDHD, LGR4, LIMS1, LMBR1, LNPK, LTBP1, LY6E, MACO1, MAP3K5, MAPRE2, MARCHF7, MARCHF8, MAU2, MAVS, MBD5, MBNL1, MCF2L2, MCM3AP, MDK, MEGF9, METAP2, MFSD2B,
MIS18BP1, MMP12, MON2, MPG, MPHOSPH9, MRPS5, MTERF4, MTHFR, MTR, MUSK, NAP1L4, NBAS, NCAPD3, NCKAP1, NCOA1, NCOA4, NCOA6, NCOR1, NDUFAF6, NDUFS1, NDUFS4, NEK1, NF1, NFATC2, NFIA,
NIPA1, NIPAL3, NPL, NPLOC4, NPRL3, NRIP1, NSMAF, NSUN3, NUDT19, NUMB, NUP133, NUP62, OGA, OLA1, OPHN1, OSBPL6, OXR1, PAN3, PAXIP1, PBRM1, PCDH9, PCMT1, PCYOX1, PDE7A, PDS5B,
PDSS2, PDZD8, PEAK1, PFKFB4, PHC3, PHIP, PHKB, PI4KA, PIGU, PIK3C2A, PLEKHA2, PLEKHA5, PMEPA1, POLK, POMP, PPA2, PPFIA1, PPIG, PPIL2, PPP1CC, PPP1R9B, PPP2R1B, PPP2R5A, PRAME, PRELID2,
PRKAR2A, PRKAR2B, PROS1, PRP4K, PRPF40A, PRRC2C, PSMA4, PTEN, PTH2R, PTK2, PTPN4, R3HDM1, RAB5A, RABGAP1L, RAP1GAP, RAPGEF2, RBM20, RBM23, RBM26, RBM39, RBM41, RBM6, RC3H1, REEP3, RELN,
RESF1, RETREG3, RFX7, RHCE, RHD, RINT1, RIPOR3, RLF, RNF115, RNF138, RNF216, RNF24, ROBO2, RPAP2, RPL18, RPL32, RPL37, RPL7A, RPLP1, RPS11, RPS2, RPS24, RPS6KC1, RPS8, RTN3,
SAMTOR, SASH1, SCAF11, SCAF8, SCAI, SDHB, SECISBP2L, SEPTIN6, SERGEF, SET, SETD2, SFPQ, SFTPA2, SH3GL3, SHLD1, SKIC3, SLC10A7, SLC11A2, SLC22A23, SLC25A13, SLC25A37, SLC25A5, SLC27A2, SLC40A1, SLC44A5,
SLCO2B1, SLX4IP, SMARCC1, SMARCC2, SMURF1, SNAP29, SNX29, SNX8, SNX9, SOCS4, SON, SORCS1, SPAG9, SPECC1, SPTA1, SRRM1, SSH2, ST7L, ST8SIA6, STARD7, STAT5B, STAU2, STIP1, STK24, STK38,
STRBP, STYXL1, SUMF1, TANGO2, TARBP1, TBC1D22A, TBCK, TCAIM, TCEA1, TENM1, TERF1, TET1, TFDP2, TFPI, TFR2, THOC1, TMBIM6, TMEM161B, TMEM164, TMEM245, TMEM263, TNPO2, TNRC6A, TNRC6B, TOGARAM1,
TOX4, TPGS2, TPX2, TRAPPC8, TRIM28, TRIM33, TRIM56, TRIP11, TRIP12, TRIP4, TSC22D4, TSEN2, TTBK2, TTC9C, TUBGCP3, TUT4, TXK, TXNIP, UBE2D3, UBE2K, UBE3C, UBE4B, UBR1, UNC13D, UQCRH,
USP15, USP21, USP33, USP34, USP53, UVRAG, VCP, VPS13B, VPS13D, VPS8, VWA8, VWDE, WAPL, WDPCP, WDR59, WDR70, WRN, WSB1, WWOX, WWP1, XPO7, XRN1, XXYLT1, YTHDC1, ZBTB20,
ZBTB38, ZC3H13, ZCCHC17, ZCCHC7, ZDHHC14, ZER1, ZFAND6, ZFP64, ZMYM4, ZMYND8, ZNF277, ZNF280B, ZNF280D, ZNF318, ZNF33A, ZNF431, ZNF609, ZNF638, ZNF644, ZNF652, ZNF83

Down-regulated or lower (498):
AAK1, ABI2, ABL2, ACBD3, ACO2, ACSL3, ACSM3, ACTN1, ACTN4, ACTR3, ADD3, ADGRB3, ADGRV1, AFG2A, AGAP1, AGAP3, AGO3, AIG1, AK1, AKAP11, AKAP8L, AKAP9, AKIRIN1, ALDH1A2, AMOTL1,
ANKRD28, ANTXR2, AP3B1, ARFGAP3, ARHGAP6, ARID3A, ARL15, ASH1L, ASPH, ASPM, ATP2A2, ATP6V0A1, AUH, BACH2, BAZ1A, BAZ2B, BCAP29, BCAT1, BCL2L1, BCR, BFAR, BICRAL, BMP2K, BRD4, BZW2,
CALR, CAPN2, CARD11, CARS1, CASS4, CATSPERB, CAVIN1, CBFA2T3, CBFB, CCDC88C, CCNI, CCNY, CCSER2, CD2AP, CDC42BPB, CDC7, CDCA2, CDK13, CDK19, CDK6, CDKAL1, CENPC, CENPF, CEP170, CERS6,
CFH, CHCHD2, CHD4, CHD7, CHKA, CHST11, CLTA, CMBL, CMIP, CMSS1, CMTM4, CNKSR3, CNOT10, CNTNAP2, COASY, CORO1C, CPEB1, CPEB4, CSTF3, CTCF, CTNNA1, CTSC, CWC27, DCAF10, DCAF12,
DCHS2, DCP1A, DDX10, DDX46, DGCR2, DGCR8, DGKH, DHX15, DHX8, DIAPH3, DIP2B, DIS3L2, DNAJC1, DNAJC11, DNAJC3, DNM2, DNMT3B, DOCK8, DST, DTL, DYNC1H1, ECM1, EEF2, EGFL7, EGLN3,
EGR1, EIF2B3, EIF3A, EIF3E, EIF3I, EIF4G1, EIF4G3, ELOF1, ELOVL5, ENO1, EPHB6, EPRS1, ERBIN, ESRRB, ETF1, ETV6, EXPH5, EXT2, FAF1, FASN, FBXL13, FBXO17, FBXO46, FBXW7, FDFT1,
FGF13, FLNA, FNDC3B, FOXK1, FOXK2, FOXO3, FOXP1, G3BP2, GAB2, GABRE, GAPDH, GART, GATAD2A, GATAD2B, GCN1, GDNF, GFOD1, GFPT1, GLUL, GMDS, GPAT3, GPATCH4, GPHN, GRAP2, GRID1,
GSK3B, GTF2IRD1, GTSE1, H4C8, HADHA, HM13, HNRNPD, HNRNPF, HNRNPM, HNRNPR, HNRNPU, HNRNPUL1, HOMER1, HP1BP3, HS2ST1, HS3ST3A1, HSP90B1, HSPA5, HYOU1, IBTK, IGF2BP1, IGF2BP2, ILF3, ILRUN, INTS4,
INTS6, INTS7, INTS8, IQGAP1, ISG20L2, IST1, ITGB5, JARID2, JMJD1C, JPT1, JUND, KAZN, KDM1B, KIF13A, KIF14, KIF1B, KIF2C, KLHDC10, KMT2C, KPNB1, KRT8, LAPTM4B, LARP1B, LARP4B, LATS1,
LCLAT1, LDHA, LIN28B, LRIF1, LRRC61, LTAP1, LYN, LYRM4, MACF1, MAGI3, MAML2, MAN1A1, MAN1A2, MAP4, MAP4K4, MAPK6, MAPK8, MAPK8IP3, MARCHF3, MAST2, MBNL2, MBOAT2, MCM10, MCM7, MCPH1,
MDC1, MDN1, MED13, MED13L, MEF2C, METAP1D, MFHAS1, MOB3B, MPZL1, MRPS10, MRPS18B, MRPS25, MSN, MTHFD1L, MTRFR, MYADM, MYB, MYDGF, MYO1D, MYO9A, NAA15, NACA, NAMPT, NAP1L1, NAV1,
NCALD, NCAM2, NCBP1, NCK2, NDUFAF2, NFATC3, NIBAN1, NIPBL, NMU, NPM1, NR3C1, NRF1, NSUN2, OCIAD1, OGT, OTUD7B, OXNAD1, P4HB, PA2G4, PACS1, PARD3B, PARK7, PARPBP, PCED1B, PDIA4,
PDIA6, PDLIM5, PDS5A, PHACTR4, PHB2, PHGDH, PHTF2, PICALM, PIF1, PIK3CB, PITRM1, PKM, PKNOX1, PKP4, PLCL1, PMS1, POLR1A, PPARGC1B, PPIB, PPIP5K2, PPM1E, PPP4R1, PPP6R3, PRC1, PRKCA,
PRKCB, PRKCSH, PRKDC, PRR14L, PRR16, PRRC2A, PSMA5, PSMD14, PTK2B, PTP4A2, PTPN1, PTPN12, PTPN2, PTPN7, PUM2, QSER1, RAB11FIP1, RAB27B, RAB31, RAI14, RANBP2, RAP1B, RBBP4, RBM10, RBM15,
RBMX, RCOR1, REV3L, RFWD3, RFX2, RHEB, RHOBTB3, RHOH, RIC8B, RNASE12, RNF213, ROCK2, RPL15, RPL23A, RPL38, RPS14, RPTOR, RRAS2, RREB1, RSL1D1, RSL24D1, RTN4, RUSC2, S100PBP, SACK1A,
SAMD4A, SBNO1, SCAF4, SCARB1, SCD, SCFD2, SCLT1, SCN9A, SDF4, SELENOF, SELENOI, SEMA3A, SEMA4B, SENP5, SEPTIN9, SESN2, SF3A3, SKP1, SLC16A1, SLC1A5, SLC20A1, SLC29A2, SLC2A13, SLC2A3, SLC38A10,
SLC39A11, SLC39A14, SLC45A4, SLC6A6, SLC7A11, SLC7A5, SLF1, SMC1A, SMC4, SMCHD1, SMIM44, SMYD3, SND1, SNRPB, SORT1, SPIDR, SPIRE1, SPRED2, SPTBN1, SREBF2, SRPK1, SRRM2, SSBP2, SSR1, ST6GAL1,
STAT5A, STAU1, STEAP1B, STK40, STON2, STRN, STT3B, SUCO, SUPT3H, TAF15, TAF3, TAF4B, TBC1D22B, TBC1D31, TBCA, TBCD, TBL1X, TBL1XR1, TET2, TFCP2, THOC2, TIMP1, TJP1, TK1, TLN1,
TMCC1, TMED10, TMEM120B, TMEM135, TMEM230, TMEM273, TMOD1, TMSB10, TNRC18, TOMM20, TPI1, TRAF3, TRIM27, TTC28, TTI1, TYW1B, UBA1, UBAP2, UBE2N, UBN2, UBR4, UBR5, UCK2, UGGT2, URB1,
USP48, USP6NL, VAPA, VARS1, VIM, VMP1, VPS45, WARS1, WASF2, WDR26, WWC2, XRCC4, XYLB, YES1, YME1L1, ZBTB11, ZC3HC1, ZEB2, ZFPM2, ZMPSTE24, ZNF207, ZNF367, ZNRF3
